Gene list: SGI-1776
Species: Homo sapiens
Database: Enrichr library LINCS L1000 Chem Pert Consensus Sigs
Set type: genes differentially expressed after treatment with a drug or compound
Resource: https://maayanlab.cloud/sigcom-lincs/#/Download

Up-regulated or higher (246):
RARRES2 CDKN1B MGP DUSP4 SCD FGG SERPINI1 SYBU SLC19A2 FKBP5 TSPAN8 OAS3 C2CD5 QPRT E2F2 ACSL3 CACNA1D PPP3CA IFIT1 COL5A2 CCN2 PBX3 ASPN IFI44 PCK2
GOLGA8H AGTR1 TRIM2 SREBF2 GAS1 SGCE IFI44L COL14A1 CXADR RAB5B NSDHL SELENOP TRIM22 DHCR7 WASHC4 CYP51A1 WIPI1 OGT NID1 PDGFRL TYRP1 SLC2A10 DBI EML4 PANK3
TFPI THBS2 KDM3A SFRP4 SGK1 TSC22D3 LYN ROBO1 NCOA2 ALDOC PIK3IP1 COL9A3 IDH1 SERF2 VPS13C LDLR LSS CCNG2 GUCY1A1 PIEZO2 IFI27 MAGI2 ISG15 WDR45 PCMTD2
MXI1 JMJD1C GPR137B IDE RNF128 RET RNF144A CEACAM5 ADD3 ELOVL6 BEX1 MDK FADS1 PLEKHA5 PAN2 DNAJC12 GPNMB MEIS1 SMPDL3A GULP1 ANKRD10 MYO5C SPINK1 ZC3H13 IFIT3
IFIH1 FDPS SMC1A IFI6 SQLE OAT MPDZ PEG10 CTSA ACAT2 CXCL14 TENT5A PLLP MAFB ARMCX1 HERPUD1 GNAS SEL1L MT2A HMGCS1 MX1 MSMO1 CRABP1 QPCT SLC38A10
LYST ORAI3 CRYBG3 SSR4 COL11A1 UBE2E3 PTEN IL17RB INSIG1 OAS2 DPYSL2 SMCO4 FKBP11 CTSK NTRK2 PLSCR4 CRIP1 RBBP4 MARCKS MT1HL1 LIPA NFIB HSD17B7 APOLD1 TGFBR3
UAP1L1 GPX4 TPD52 MYO1D TOX3 MDFIC SNX11 BTG1 NTS DUSP6 CDKN2A ASAH1 HEPH ERG28 DHCR24 IRS2 BHLHE41 SPARC NPIPA1 ST3GAL6 MVD SOX4 MOAP1 TPP1 BHLHE40
EBP TMEM97 TXNIP SIGMAR1 ACLY SC5D ISG20 GOLGA8A TST ARHGEF40 HBP1 FMR1 WDTC1 VCAN LPIN1 ASAP1 PNPLA3 RMND5A UBQLN2 ASCL1 FADS2 IDI1 CAST MX2 AKAP11
SRSF1 LGR4 ARFGEF2 GNPDA1 LSM8 ADAR MMP11 CLEC11A NR2F1 FASN TLR4 IFITM1 COL10A1 TMT1A ABCA5 GSTA4 JADE3 GNAI1 MAP1LC3B PELI1 HMGCR AACS AFF1 IRF7 CALD1
RASA4 ITPR2 ELF1 SCAND1 IGF2BP3 TM7SF2 OAS1 TARBP1 PSAT1 ZMIZ1 MXRA5 SLC12A2 AKR7A3 FGFR2 FRY CADPS2 AKR7A2 SLC2A6 PHGDH DIAPH2 FDFT1

Down-regulated or lower (244):
ABCG1, ACTC1, ADAMDEC1, ADAMTS1, ADD2, ADM, AHSP, AK1, AKAP12, AKR1C1, AKR1C2, AKR1C3, ALDH1A3, ALOX5AP, AMD1, AMIGO2, AMOTL2, ANGPTL4, ANPEP, APMAP, APOC1, AQP1, ATP2B4, ATP5PB, ATP6V1D,
AUTS2, AXL, B4GALT3, C1QA, C1QB, C3, CA12, CA2, CASP10, CAV1, CAV2, CAVIN1, CCDC59, CD14, CD1E, CD2, CD34, CD3D, CD44, CD48, CD59, CD69, CDC20, CDC42, CEACAM8,
CEP70, CHI3L1, CHI3L2, CLDN4, CLEC2B, CNPY3, COL4A6, COL6A2, COPS4, CRYAB, CSGALNACT1, CST7, CTSZ, CXCL1, CXCL3, CXCL5, DEFA4, DES, DHRS3, DIRAS3, DLC1, DLK1, DNAJA3, DNM1L, DNTT,
DRAP1, DRC9, DSE, DUSP14, DYNLT1, EFEMP1, EFNB2, EIF2B3, ELN, ELP5, ENC1, ENG, F3, FBLN5, FCER1A, FERMT2, FLNC, FSD1, FST, FSTL1, FTH1, FYB1, GCLM, GIMAP6, GJA1,
GLIPR1, GPN1, GPR65, GPRC5A, GPX3, GRWD1, GYPC, HAMP, HBB, HBD, HLA-DQA1, HMBS, HMGCS2, HP, HPGDS, HSPB7, HSPB8, HTRA1, ID1, ID3, IGFBP6, IL13RA2, IL7R, INTS12, IPO13,
ITGA5, ITM2A, KCNMB1, KDM5D, KIF20A, KRT17, KRT19, KRT7, KYNU, LCN2, LHFPL2, LOXL2, LPL, LTF, MALL, MAOB, MAP7, MB, MET, MICAL2, MIOS, MLLT11, MMP9, MN1, MRPL9,
MT1M, MT3, NAT1, NKX3-1, NMT2, NMU, NNMT, OLFM4, ORM1, P3H2, PAICS, PCK1, PDLIM3, PFKP, PI3, PITX1, PKIG, PLA2G2A, PLAC8, PLBD1, PLK2, PLOD2, PLPP3, POP4, PPP1R14B,
PRAME, PRC1, PSG5, PSMA2, PXN, RAB14, RCAN1, REEP1, REXO2, RHOH, RIPK4, RNASE1, RPL26L1, RRP15, RTN1, S100A8, S100A9, SELENOW, SERPINB2, SERPINE2, SGCB, SHB, SLC25A14, SLC2A5, SLC5A6,
SLN, SLPI, SMAGP, SNRPB, SNX10, SOD2, SPP1, SRP72, STAM, STEAP3, STK17A, TAF11, TAGLN, TAX1BP3, TFPI2, TGFBI, TGM2, TIMM17A, TLR1, TMEM14B, TMEM158, TMEM176A, TMEM176B, TNC, TNFRSF11B,
TNFRSF12A, TPD52L1, TPM1, TREM2, TRIM28, TRIP6, TSPAN7, TSPYL5, TTN, TUBB2A, UAP1, UBE2S, VEGFC, VSIG4, VWF, WIF1, WNT5A, WTAP, ZNF586
